Organism: Homo sapiens
Source: Enrichr library LINCS L1000 Chem Pert Consensus Sigs
Set type: genes differentially expressed after treatment with a drug or compound
Resource: https://maayanlab.cloud/sigcom-lincs/#/Download

Up-regulated or higher (249):
ABCC1, ACLY, ADIPOQ, ADIRF, ADORA2B, AKAP1, AKR1B1, AKR1B10, AKR1C1, AKR1C2, AKR1C3, ALDH1A3, AMIGO2, ANXA10, BNC2, C1GALT1C1, C1QBP, C1QTNF3, C3, CASP10, CCL2, CCL20, CCL8, CD74, CEACAM6,
CEBPZ, CFB, CFD, CHEK2, CIDEC, CILP, CLEC2B, CLGN, CNNM3, COG7, COL4A5, COMP, CPA3, CPB1, CPE, CRIP1, CRK, CSGALNACT1, CTSS, CXCL1, CXCL5, DCTPP1, DDX39A, DHRS3, DHRS9,
DLGAP5, DNAJA3, DPT, DPYSL3, DUOX2, EGLN3, EIF4A1, EIF4A3, EIF5B, ELF3, ELF4, EPCAM, EPYC, ESPL1, ESR1, ESRP1, F13A1, FABP4, FBL, FBLN1, FKBP11, FOXA1, FRZB, FZD5, GABRE,
GALNT12, GALNT14, GCLC, GCNT3, GDF15, GEMIN4, GFPT2, GIMAP6, GINS1, GINS4, GJA1, GNL3, GPRC5A, GPRC5B, GPX1, GPX2, GRWD1, GUCY1A1, GZMA, GZMK, HERC5, HHEX, HJURP, HNRNPAB, HOXA1,
HOXA5, HOXB7, HSPA14, HSPG2, ID1, IDO1, IGFBP3, IMP3, IMP4, IMPDH2, ISG20, KIF20A, KLRB1, KRT13, KRT19, KRT20, KYNU, LAPTM4B, LEFTY1, LIPT1, LITAF, LPAR6, LRIG1, LYVE1, LYZ,
MAN1A1, MAPKAPK5, MECOM, MEIS2, MEOX1, METTL1, MFAP4, MFAP5, MGAT4A, MMD, MMP11, MN1, MRPS12, MRTFB, MS4A4A, MS4A6A, MTREX, MUC5AC, MX2, MYBL1, MYC, MYD88, MYLIP, NANOG, NAT1,
NBL1, NDUFAB1, NDUFB2, NHP2, NLRP2, NMB, NOP16, NOP56, NQO1, NRIP1, NTS, NUP107, NXN, NXT1, OAS3, OSR2, P4HTM, PBX1, PDE10A, PDE2A, PDGFD, PDGFRL, PIGT, PISD, PLAC8,
PLIN1, PLN, PLOD2, PLPP1, PLTP, POLR2H, POLR3K, PPARG, PRKCD, PROCR, PRPF8, PSCA, PTGER2, PYCARD, RAB20, RAI2, RARRES1, RBPMS, RNASE1, RNASEH2A, RNF125, RNF144A, RPL10, RPP38, RPS5,
RRS1, RSAD2, RSL1D1, RTP4, S100A8, SCNN1A, SFRP4, SKAP2, SLC44A4, SLC7A8, SLCO3A1, SMAD3, SMC1A, SNCAIP, SOD2, SPON1, SPRR3, SRM, SRSF7, SST, ST6GAL1, SVEP1, TBC1D8, TFAP2C, TFPI2,
TGFBI, THBD, TMEM126B, TMEM51, TMPRSS4, TMT1A, TNFAIP2, TNFSF10, TNS3, TRIM16, TSKU, TSPAN13, TWIST1, TXNDC9, UPK1B, VAMP8, VCAM1, WT1, ZCCHC14, ZHX2, ZNF217, ZNF44, ZNF586, ZNF91

Down-regulated or lower (246):
ABAT, ABCA2, ABHD2, ACSL1, ACSL3, ADH1A, ADO, AGT, AGTPBP1, AHNAK, AHSG, ALCAM, ALDH8A1, ALDOB, ANPEP, APCS, APOA2, APOB, APOC2, APOC3, AQP9, AREG, ARG1, ATP10D, AZGP1,
AZIN1, BAG3, BASP1, BBOX1, BEX1, C4BPA, C4BPB, C9, CALCA, CALML5, CAPG, CAPN3, CAPN6, CD59, CDH2, CDKN1A, CELF2, CEMIP, CFH, CFHR2, CFHR4, CFHR5, CHI3L1, CHL1, CHST2,
CLCN4, CLIC3, COBL, COL4A3, COL9A2, CPB2, CRP, CRYBG1, CTBS, CXCL13, CYP2E1, CYP51A1, DDAH1, DDX3Y, DENND1B, DHCR7, DKK1, DKK3, DMD, DNAJB2, DNAJC6, DPYD, DPYS, DPYSL2, DSG1,
EGR2, EGR3, EIF1AY, ELF5, ELOVL4, ENOPH1, EXPH5, F12, F9, FABP1, FABP7, FADS1, FADS2, FAIM2, FAM168A, FAM169A, FAXDC2, FGF1, FGF9, FHOD3, FLG, FMO3, FOLR1, GATM, GC,
GGH, GPC3, GPR137B, GPR37, GRB14, HAL, HBS1L, HERPUD1, HMGCS1, HPR, HPX, HSPA4L, HTATIP2, IFRD1, IGF2BP3, IGFBP1, IL17RB, INSIG1, ITIH1, ITIH2, ITIH3, ITPR2, ITPRID2, IVNS1ABP, KCNJ16,
KDM5D, KIF1A, KLF6, KNG1, KRT1, KRT14, KRT15, KRT2, KRT23, KRT5, LGALS3, LSS, LTF, MAOB, MBOAT7, MCTP1, ME1, MEGF9, MEX3C, MFAP3L, MLLT11, MME, MSMO1, MTMR4, MYL6B,
NCF2, NEBL, NEFM, NEK7, NES, NFAT5, NT5E, OGDHL, ORM1, OXR1, OXTR, PADI2, PAH, PAQR6, PBX3, PCDH9, PDZK1, PELI1, PERP, PGAP3, PHLDA1, PHLDA2, PIPOX, PKP1, PLG,
PMP2, PON3, POSTN, PPARGC1A, PRG2, PRKAR1A, PRKCA, PTN, RASSF4, RCAN1, RDH11, RELN, RGS2, RND3, RNF128, RRAGD, RRAS2, RTN3, RUBCNL, S100A11, SALL1, SATB2, SCD, SCGB1D2, SCGB2A1,
SCGB2A2, SECISBP2L, SERPINA1, SERPINA3, SERPINB5, SERPINC1, SFTPB, SH3GLB2, SIRT3, SLC1A1, SLC2A2, SLC2A3, SLC67A1, SLC6A1, SLC6A14, SORBS2, SOX10, SPINK5, SRD5A1, SRGN, SRPX, TCTA, TF, TMEM255A, TMEM41B,
TNNC1, TP63, TRAPPC3, TSPAN8, TTN, TUBA1A, TUBB2A, TUBB2B, TYRP1, UGT2B4, UPB1, USP6NL, VAMP1, VSNL1, VTN, WEE1, WLS, WNK1, YPEL5, ZIC1, ZMYM2

Gene list: Alitretinoin
